Organism: Homo sapiens
Source: Harmonizome dataset Tahoe Therapeutics Tahoe 100M Perturbation Atlas
Set type: drug perturbation
Association: gene-drug perturbation associations by differential expression of gene following drug perturbation
Measurement: gene expression by RNA-seq

Increased expression (100):
LAMB3, EXT1, ZSWIM6, PMM2, PDLIM5, HERC4, DOCK5, HIVEP2, EFNA5, MAP4K4, EGFR, PIP4K2A, ASAP2, ABTB3, SMURF1, PPARD, SAMD4A, SMAD3, PLEC, THSD4, LAMC2, ABTB2, INTS6, AHNAK, TRRAP,
GBE1, GREB1L, RASAL2, LARP4B, BMP6, AKAP13, RABGEF1, CFLAR, TRIP12, MACF1, SND1, ABL2, MPRIP, ASAP1, ZFC3H1, CDK13, BMAL2, HMGA2, ETS1, GULP1, TTC3, DHRS9, HDAC9, LPP, SEC31A,
NUP98, PDXDC1, OGDH, CTNNA1, UBAP2, PALM2AKAP2, FMNL2, HDLBP, RALY, ZFAND3, GOLGA3, TGFA, RAPH1, ARHGEF10, PPP6R3, AHRR, NABP1, MYO5B, FBXO11, LAMA4, RBM39, ZCCHC7, RUNX1, SLC35F3, RCOR1,
VMP1, SENP5, PITPNC1, USP34, DOCK1, FNIP1, KLC1, OSMR, SIK3, SIPA1L1, BTBD9, TBC1D22A, DDX60L, ITPRID2, HSPA8, SGMS2, BLCAP, GFPT1, XYLT1, AGAP1, SPTAN1, FLNA, EFNB2, ALG13, GOLGB1

Decreased expression (100):
TMSB10, ARPC1B, GAPDH, VIM, POTEF, PTMA, PABPC1, BAIAP2L1, NDRG1, S100A10, HMGA1, FTH1, TPT1, AKAP12, ERO1A, FTL, ITGA6, B2M, LDHA, S100A6, UBA6, RPL12, S100A11, GPRC5A, ZFP36L1,
UBC, MUC17, PGK1, RPS3, RPL37A, EIF1, RPLP1, RPL35A, RPS6, LOC112694756, RPS8, RIOK3, TMBIM1, YWHAZ, RPL31, RPL8, VCAN, RPS13, FOSL1, RPS12, RPLP2, ESYT2, ARL6IP1, RPL23, RPS21,
PERP, RPL34, KRT19, RPLP0, SH3BGRL3, RPL11, TSC22D2, RBPJ, VEZT, ADAM9, RPS14, S100A4, RPL30, PKM, ARPC2, RPS23, PRRC2C, TAX1BP1, RPS27, ACTG1, RPS27A, SLC38A2, CSTB, FAM107B, RPS19,
SEPTIN7, RNASE1, TNFRSF6B, PHLDA1, PFN1, KLF6, LY6E, HSP90B1, RPS25, EGR1, RACK1, DSTN, S100A9, KTN1, RPL37, PPDPF, ERRFI1, EPS8, KLK10, ENO1, UBE2B, ZNF292, RICTOR, RPL26, DSG2

Gene list: Salicylic acid_AsPC-1
Salicylic acid perturbation in AsPC-1 cell line (Tahoe Therapeutics)
